Gene list: Cyfip1 OE mouse GSE40852 sample 2690
Species: Mus musculus
Database: Enrichr library Gene Perturbations from GEO
Study: GSE40852
Set type: genes differentially expressed after knockdown, knockout, mutation or overexpression of the named gene
Resource: http://www.ncbi.nlm.nih.gov/geo/

Up-regulated or higher (424):
Vkorc1, Sp5, Samd9l, Lnx2, Il11ra1, Tshb, Sat1, Plekha2, Lpar6, Lyz1, Arf5, S100a10, Col3a1, Calml4, Vasn, Fam117a, Sspn, Ibsp, Neurod2, Fmo1, Hdc, Cd248, Tbr1, Pdk1, Thbd,
Wls, Tmem108, Egr1, Nkx2-4, Bmp7, Hoxa5, Pdgfra, Bicc1, Mgarp, Wfdc2, Cyba, Hes1, Stxbp2, Olfml3, Tbx3, Ca13, Dhrs7, Kdelr3, Cav1, Pmp22, Ly86, Apod, Ly96, Itm2a, Ebf3,
Mfap4, Clec2d, Spsb1, Lpl, Angpt2, Ddit4l, Mgst1, Acer2, Vegfd, Cldn11, Lgals9, Cimap3, Cga, Rspo3, Dync1i1, Scara3, Anxa5, Rpl7a, Hs3st1, Igfbp2, Ier3, Kcne2, Pitx2, Igf2, Krt90,
Emp1, Mpped1, Emp3, Isg15, Galk1, Olfml1, Eif2ak2, Pcolce, Prl, Tgfbi, Copz2, Trappc6a, Abcg5, Csrp1, Rarres2, Igfbp3, Dbp, Hic1, Oasl2, Sox7, Prss35, Rspo2, Lamp2, Sla, Prr15l,
Rab32, Fcgrt, Dmrta2, Nid2, Irx5, Col9a2, Hspa12b, Acta2, Krt8, Cd63, Vgll2, Ptgds, Ctnna1, Casp1, Id2, Kdelr2, Hspg2, Scara5, Bgn, Ctsc, Col16a1, Atf5, Eln, Rras, Bhlhe40,
Xlr4a, Txnip, Mia, B2m, Angptl4, Tril, Cyp7b1, Mims2, Crtap, Litaf, Uaca, Dcn, Slc2a1, Lox, Depp1, Rcn3, Man2a1, Lgals1, Foxg1, Erdr1x, Col5a1, St3gal6, Cavin2, Hk2, Wnt7b,
Irx3, Znrf2, Tfap2b, Rab27a, Oma1, Emb, Eng, Gata3, Thbs2, Gja1, Ldha, Col1a1, Col23a1, Rhbdf1, Tppp3, Adamts2, Ctsk, Tspo, Smarcd2, Tpi1, Rnaset2b, Col4a1, Lum, Cd82, Foxc2,
Tgfbr2, Zfas1, Cdk5rap1, Tgm2, Pter, Spon2, Lyve1, Ramp2, Lpar1, Lyz2, Llgl2, Cd93, Clic6, Defb11, Tmem100, Efemp2, Atp2a1, Krt18, Plekhf2, C1qb, Ttr, Prcp, Bmp4, Ostf1, Ccdc80,
Pomc, Eif4ebp1, Mgp, Prrc1, Efnb1, Sdc4, Mmp14, Cdc42ep5, P4ha2, Col26a1, Rhoj, Fkbp9, Tmem204, Vtn, Arap3, Timp1, Aebp1, Arpc1b, Sostdc1, Slc6a13, Vegfc, Pmch, Gata2, Icam2, Gjb2,
F13a1, Anxa2, Rbbp7, Aqp1, Cd52, Itga11, Ifi30, Sult1a1, Bag3, Cebpb, Isl1, Ezr, Pltp, Gxylt2, C1qc, Cmtm3, Pou1f1, Fkbp10, Foxd1, Fstl1, Irgm2, Mmp17, Plvap, Ms4a6d, Igfbp5,
Otx2, Pdlim7, Scg2, Pdlim4, Grn, Itpr1, Six1, Laptm5, Ccn2, Mmp2, Parp14, Plac8, Lhfpl2, Ccnd2, Cpq, Vstm4, Rec8, Col6a1, Ly6g6e, Gsta4, Axl, Anxa3, Fezf2, Col1a2, Slc22a6,
Wnt8b, H1f0, Adamts18, Cd59a, Spp1, Igfbp4, Itih2, Insm1, Cxcl12, Tnfaip8, Mc4r, Itgb5, Lypd2, Sox5, Dab2, Dlk1, Ppic, Plekho2, Esm1, Scarf2, Vamp8, Olfml2b, Ifi27l2a, Sparc, Mrgprf,
Dusp6, Cldn3, Slc6a15, Tiam2, Eva1b, Ccno, Ccl12, B4galt1, Emcn, Ifitm2, Ppp1r3c, Ifi27, Igsf1, Dynlrb2, Loxl1, Rsad2, Usp18, Bcl6, Inhbb, C2, Sulf1, Ndrg1, Ripk4, Col6a2, H1f2,
Prelp, Gpx8, Fcgr4, Rnd2, Shfl, H2ac7, Matn1, Klk8, Ctsh, Gpc3, S100a6, Nupr1, Ogn, Grb7, Apoe, Slc13a4, Ptgis, Lgals3bp, Bst2, Slc40a1, Fcer1g, Neurod6, Cdh1, Lgals3, Sytl4,
Foxc1, Gstm2, Hmgb2, Ppp1r1b, Gask1b, Ifitm3, Selenop, H6pd, Col18a1, Gpx7, Otx1, Hspb6, Nbl1, Id1, S100a11, Gstt3, Pf4, Ehd4, Msx1, Folr1, Skap2, Nfatc4, Capn6, Arhgap29, Ccdc3,
Anxa6, Ednra, Cyp1b1, Mmrn2, Fkbp11, Uba7, Ecrg4, Dlx1, Ntsr1, Cbr2, Psmb1, Csrp2, Pclaf, H19, Itprid2, Atp6v0e, Timp3, Col4a2, Rbms1, Calb2, Ccn4, Serpinf1, Mrc1, Chchd10, Rlbp1,
Phgdh, Plin3, Aard, Klf9, Cldn6, Tmem119, Fcgr3, Hoxb5, Serpinh1, Sec24d, Cbln1, Foxa1, Rsph1, Ca14, Grhpr, Ccl9, Foxb1, Vwf, Pcbd2, Mxra8, P2ry6, Renbp, 1700012B09Rik, Cd164

Down-regulated or lower (176):
Ackr1, Acta1, Acvr2a, Adgrl3, Ahsp, Ak1, Akap6, Alas2, Aldh18a1, Alk, Anks1, Apbb2, Arfgef3, Arhgap32, Ascl1, Atcay, Atn1, Atp9a, BC068157, Cadm1, Caskin1, Ccdc88a, Celf4, Chd5, Cntnap4,
Cplx2, Cpne4, Crtc1, Ctr9, Cxxc4, Dclk3, Dctn1, Dio3, Dlg2, Dnm2, Dpp10, Dpp9, Dtx4, Dync1h1, Elfn1, Elovl2, Ep300, Epb41l4a, Erich2, Fam168a, Fam171a1, Fbf1, Fgf15, Gad1, Gbx2,
Glra2, Gng8, Gp1bb, Gpr158, Gria1, Grik5, Gsk3b, Hbb-b2, Hbb-bt, Hes5, Hic2, Hipk2, Hpcal4, Id4, Igsf3, Iqsec3, Jph3, Kalrn, Kcnd2, Kcnf1, Kcnip3, Kcnma1, Kndc1, Lancl2, Lgals7,
Lgi1, Lhx2, Lhx8, Lhx9, Lime1, Lmo3, Lonrf2, Lrfn4, Lrrc4b, Lrrc75b, Lrrn3, Meis1, Mmp24, Mmp9, Mycbp2, Ncan, Ncoa1, Ncor1, Negr1, Nlgn3, Npy, Nrgn, Nrxn1, Nrxn3, Onecut2,
Pbx3, Pcdh17, Pcdh20, Pgm2l1, Pitpnm1, Plekha5, Plppr5, Pou2f2, Prag1, Prkcb, Prpf8, Ptprt, Reln, Rfng, Rgs7, Rgs8, Rims2, Cck, Rprml, Sall2, Samd10, Scn1a, Secisbp2, Sgsm1, Sgsm2,
Skic2, Slain1, Slc10a4-ps, Slc4a1, Slitrk4, Smg1, Smg7, Snhg11, Sorcs3, Sp4, Spen, Sphkap, Srebf2, Sst, St6galnac5, St8sia2, Susd4, Syt13, Syt4, Syt5, Tac1, Tafa5, Tcf7l2, Tfap2d, Tmem132e,
Tnrc6a, Tnrc6c, Tob2, Tonsl, Trim46, Trp53inp2, Trpc4, Tspoap1, Ttyh3, Ubn2, Ulk1, Usp29, Vat1, Vezt, Vwc2l, Vxn, Zdhhc21, Zfhx2, Zfhx3, Zfp316, Zfp423, Zfp668, Zic1, Zic2, Zic3,
Zic4
